Organism: Homo sapiens
Source: Enrichr library LINCS L1000 Chem Pert
Set type: genes differentially expressed after treatment with a drug or compound
Resource: https://clue.io/

Up-regulated or higher (27):
- CHRDL1 (chordin like 1)
- TFPI2 (tissue factor pathway inhibitor 2)
- WASL (WASP like actin nucleation promoting factor)
- VWF (von Willebrand factor)
- TMEM176B (transmembrane protein 176B)
- ERBB3 (erb-b2 receptor tyrosine kinase 3)
- C1S (complement C1s)
- SYNE3 (spectrin repeat containing nuclear envelope family member 3)
- KIF14 (kinesin family member 14)
- RARRES2 (retinoic acid receptor responder 2)
- IL1B (interleukin 1 beta)
- SPRY1 (sprouty RTK signaling antagonist 1)
- IGFBP6 (insulin like growth factor binding protein 6)
- GNAI1 (G protein subunit alpha i1)
- BCHE (butyrylcholinesterase)
- MET (MET proto-oncogene, receptor tyrosine kinase)
- IFRD2 (interferon related developmental regulator 2)
- G0S2 (G0/G1 switch 2)
- IFI16 (interferon gamma inducible protein 16)
- ADH1B (alcohol dehydrogenase 1B (class I), beta polypeptide)
- SPARCL1 (SPARC like 1)
- ACKR1 (atypical chemokine receptor 1 (Duffy blood group))
- CAMK2N1 (calcium/calmodulin dependent protein kinase II inhibitor 1)
- RBPMS (RNA binding protein, mRNA processing factor)
- GNG11 (G protein subunit gamma 11)
- GARRE1 (granule associated Rac and RHOG effector 1)
- GPX3 (glutathione peroxidase 3)

Down-regulated or lower (17):
BID CA2 CDC25A E2F2 EBP FGFR2 GLIPR1 GREM1 HSPA8 PCNA PRDX2 SLC39A4 SORBS2 TCIM TFRC TSPYL5 USP7

Gene list: LJP006 MCF7 24H-AZD-8055-1.11
